Organism: Homo sapiens
Source: Enrichr library RNAseq Automatic GEO Signatures Human
Set type: genes differentially expressed between conditions of a GEO RNA-seq study

Up-regulated or higher (250):
GALNT2, AC012314.2, NIPAL3, AIF1L, TPD52L2, TIMMDC1, AGAP10P, LMTK2, PICK1, ATP5MF-PTCD1, MCM7, STRBP, RPP25L, HSPE1, PHB2, LSM14B, CACYBP, CMTM4, TRIAP1, RP11-466H18.1, ST13, BTN3A1, MANEAL, PIK3C2B, MAP7,
CH507-9B2.9, AC023283.1, DNAJA4, PNPO, IFT54, CELSR2, EXPH5, RNF20, FAM174A, CBS, MTMR4, XPNPEP1, SELENBP1, VAMP8, RP11-745O10.4, IFI30, TIMM17A, SLC9A6, NHERF1, SKAP2, HOOK1, UBQLN4, CNOT1, MISP, VPS39,
SRPRA, UQCRH, SEPTIN8, HSPA8, RAB11FIP1, LLGL2, MINK1, HSPA1A, KDM1A, DDX12P, JAG2, DDX11L9, HMGB3, BAZ2A, BTF3L4P2, VPS36, RNF38, SLC29A2, TMED7, DHX8, MYO1C, HOOK2, SMARCA2, CLN6, COL4A4,
CHMP4C, TMX3, MCM2, DTX4, EIF4EBP2, ATP6V1B2, CPNE3, NBEAL2, DENND2D, ZNF468, HOXA10, LETM1, ST7, CKS2, PRMT6, CDS1, SFN, BRI3BP, GLCE, EIF3CL, ARHGEF5, TBC1D14, FBXO25, PLEKHA1, FHIP1A,
AC012314.5, COBL, MAL2, POLR1D, CCDC88C, TMED8, AC125232.1, MREG, SLC25A10, SSH3, MYO6, FAM90A13, SLC17A5, LASP1, RALGAPA2, SH3GL2, PODXL2, DNAJB1, SORT1, SDF2L1, LOC102724560, RP11-146B14.1, DLG3, ARPP19, PATJ,
ESRP2, CDCP1, KRT19, CDK18, GEMIN4, HSPA1B, PKP3, MYO5C, CASP7, EPHB4, PKN3, CMAS, SFT2D2, PDXDC1, LARGE2, EPB41L4B, AHSA1, SDC1, CCDC25, RHPN2, DAG1, FHDC1, ZNF324B, DICER1, LONP2,
CDC42BPG, DIAPH1, RP11-544M22.13, OSBPL5, AC012314.4, ATL3, AC255361.1, SLC27A2, KIF21A, SNX2, BCAT2, SLC37A1, EPCAM, CEP104, ATP6V0E1, FAM32A, ADAR, SLC12A7, CTR9, RCC1, KBTBD11-OT1, ARHGEF16, SORD2P, MST1R, LRRC45,
F11R, ATP5F1EP2, GALNT3, AKAP1, ESYT1, NECAP1, KRT18, CD46, PTPRU, MAP3K9, MYORG, SREBF1, AK2, EDIL3, JOSD1, FAAH2, HMGN2P3, CD164, GOLGA8EP, TPRG1L, APEX1, AC012314.6, LYN, RPS24, AC012314.3,
CRYZ, AKIRIN1, ALS2CL, NUDT2, RNF141, AMD1, STX3, LMNB1, ENGASE, TUBA1B, NDUFS2, LITAF, BOD1L1, ABCC5, ZNF664, ABHD2, SPINT2, PRKCZ, SMIM11, RELCH, MRPL35, BRD3, CCDC6, FYCO1, PPL,
JPH1, FKBP4, AP000275.65, NSFP1, FBXO21, BZW2, TMCO4, ZNF469, ALKBH5, MEAK7, AC012314.1, ARHGEF34P, DENND1A, SDHD, MOB3B, ESRRA, RFX5, STMN1, HSPH1, DSP, C1orf198, TADA3, ZDHHC23, AP000350.10, NIPSNAP1

Down-regulated or lower (250):
ABLIM3, ADAM12, AGAP4, AMFR, AMIGO2, ANKRD28, ANLN, ANPEP, AP1S2, ARHGAP19, ARL5A, ARMC10, ARPC1A, ATP11C, AXL, B3GLCT, BCAP29, BICC1, BMS1P10, BNC2, CARNMT1, CAV1, CCDC50, CCN2, CCN5,
CDC25B, CDC42EP3, CDC73, CDKN2B, CFL2, CHMP2B, CLIC4, CMTM3, CPNE2, CRIM1, CRTAP, CSRNP1, CUX1, CXCL14, CYTH1, DCBLD2, DENND5A, DENND5B, DENND6A, DGKH, DNAJC3, DNMBP, DPY19L1, DUSP1, EDNRA,
EEA1, EHD1, ELK4, EMP1, EPDR1, ERRFI1, ETS1, F2R, FADS1, FAM8A1, FBN1, FERMT2, FGF2, FGF23, FN1, FNDC3B, FOSB, FOXD4L6, FOXL1, FOXP1, FRMD6, FSCN1, FSTL1, FZD6, GAS2L3,
GJA1, GLIPR2, GLS, GNPDA1, GRB10, HAS2, HEG1, HERC3, HERPUD2, HES1, HIF1A, HINT3, HIPK2, HIPK3, HMOX1, HNRNPA1P10, HS2ST1, HS6ST2, HSP90AB1, HSPA13, ID3, IGF2BP3, IGFBP4, IL6ST, ITGA1,
ITGA5, JUN, JUNB, KANK2, KCNJ12, KCTD12, KCTD16, KIAA0040, KIF11, KLF4, KLF6, KLF7, KRT80, LBH, LBR, LCORL, LGR5, LIMS1, LOX, LRIG1, LRRC8A, MAP1LC3B, MAP4K5, MAPRE1, MARCKS,
MCFD2, MED1, MEX3C, MFAP5, MGAT2, MKLN1, MMD, MMP2, MSMO1, MSN, MTAP, MTDH, MTSS2, MYOCD, NCS1, NEK7, NFIA, NRP1, NT5E, NTN4, OLFML2A, OSMR, OSTM1, PANX1, PDLIM7,
PGM2L1, PHLDA1, PHLDB1, PIP4K2A, PITPNM3, PLA2R1, PLCXD2, PLEKHA3, PLOD2, PMAIP1, POGLUT2, PPM1F, PPP2R1B, PSAT1, PTPN11, PTPN14, PTPRJ, QKI, RAB11FIP2, RALGPS2, RAP2B, RAP2C, RAPGEF2, RASSF8, RBFOX2,
RDX, RIC1, RND3, RP11-1223D19.5, RP11-814E24.3, RTL8C, SACS, SCD, SEC23A, SERINC1, SERPINE1, SERPINE2, SERPINH1, SGPP1, SHANK3, SHCBP1, SLC20A1, SLC26A2, SLC30A7, SLC35B4, SLC35F5, SLC38A2, SLC4A7, SLFN5, SMAD6,
SMARCD1, SMIM11B, SNAI1, SNTB2, SOX4, SPOCD1, SRF, SRP72, STT3A, STYX, SUSD5, SYDE1, TCIM, TEAD1, TES, TGFB1I1, TGFBI, THBS1, THOC7, TIMP2, TMEM123, TMEM245, TMEM43, TMEM65, TMOD3,
TMTC1, TOB1, TPM1, TWF1, UBXN8, UGCG, USP12, VASN, VMA21, VMP1, WIPF1, WNT5A, WWC3, XIAP, YOD1, ZCCHC24, ZDHHC20, ZDHHC9, ZEB1, ZEB2, ZFP36L1, ZNF460, ZNF532, ZSWIM4, ZYX

Gene set: Prediction Microrna Integrative Modeling GSE124530 2
Study: GSE124530
